Set: PNU-0230031-4754
Species: Homo sapiens
Database: Harmonizome dataset CMAP Signatures of Differentially Expressed Genes for Small Molecules
Set type: small molecule perturbation
Association: gene-small molecule associations by differential expression of gene following small molecule perturbation
Measurement: gene expression by microarray

Increased expression (100):
- ADAM20 (ADAM metallopeptidase domain 20)
- AKAP7 (A-kinase anchoring protein 7)
- AKT3 (AKT serine/threonine kinase 3)
- AMPD3 (adenosine monophosphate deaminase 3)
- B9D1 (B9 domain containing 1)
- BARX2 (BARX homeobox 2)
- C3orf18 (chromosome 3 open reading frame 18)
- CARD10 (caspase recruitment domain family member 10)
- CCDC198 (coiled-coil domain containing 198)
- CD52 (CD52 molecule)
- CDH2 (cadherin 2)
- CDKL3 (cyclin dependent kinase like 3)
- CHAC1 (ChaC glutathione specific gamma-glutamylcyclotransferase 1)
- CHI3L2 (chitinase 3 like 2)
- CHN2 (chimerin 2)
- CNMD (chondromodulin)
- CNN3 (calponin 3)
- COL1A1 (collagen type I alpha 1 chain)
- CRYAB (crystallin alpha B)
- CRYGC (crystallin gamma C)
- CXCL8 (C-X-C motif chemokine ligand 8)
- CYP2A6 (cytochrome P450 family 2 subfamily A member 6)
- DGCR8 (DGCR8 microprocessor complex subunit)
- DKK3 (dickkopf Wnt signaling pathway inhibitor 3)
- DUOX1 (dual oxidase 1)
- EFR3B (EFR3 homolog B)
- EGR1 (early growth response 1)
- EHD2 (EH domain containing 2)
- EPHB1 (EPH receptor B1)
- EYA3 (EYA transcriptional coactivator and phosphatase 3)
- FBXL8 (F-box and leucine rich repeat protein 8)
- FHL1 (four and a half LIM domains 1)
- GFI1 (growth factor independent 1 transcriptional repressor)
- GLIPR1 (GLI pathogenesis related 1)
- GNA15 (G protein subunit alpha 15)
- GNG7 (G protein subunit gamma 7)
- GPC3 (glypican 3)
- GRIA3 (glutamate ionotropic receptor AMPA type subunit 3)
- GRK4 (G protein-coupled receptor kinase 4)
- GSTP1 (glutathione S-transferase pi 1)
- H3C2 (H3 clustered histone 2)
- HEG1 (heart development protein with EGF like domains 1)
- HLA-DPA1 (major histocompatibility complex, class II, DP alpha 1)
- HOXA10 (homeobox A10)
- HPR (haptoglobin-related protein)
- IGHMBP2 (immunoglobulin mu DNA binding protein 2)
- IL1RN (interleukin 1 receptor antagonist)
- ITGB6 (integrin subunit beta 6)
- ITGBL1 (integrin subunit beta like 1)
- KCNE1 (potassium voltage-gated channel subfamily E regulatory subunit 1)
- KLF13 (KLF transcription factor 13)
- KRT15 (keratin 15)
- LOC157562
- MAP1A (microtubule associated protein 1A)
- MED25 (mediator complex subunit 25)
- MOBP (myelin associated oligodendrocyte basic protein)
- MTCL2 (microtubule crosslinking factor 2)
- MUC3A (mucin 3A, cell surface associated)
- MYL4 (myosin light chain 4)
- NAG18
- NCKIPSD (NCK interacting protein with SH3 domain)
- NFATC3 (nuclear factor of activated T cells 3)
- NR4A2 (nuclear receptor subfamily 4 group A member 2)
- NRG1 (neuregulin 1)
- NXF2 (nuclear RNA export factor 2)
- OLFM4 (olfactomedin 4)
- PACRG (parkin coregulated)
- PARP3 (poly(ADP-ribose) polymerase family member 3)
- PAX2 (paired box 2)
- PBOV1 (prostate and breast cancer overexpressed 1)
- PDK4 (pyruvate dehydrogenase kinase 4)
- PER1 (period circadian regulator 1)
- PKD1L1-AS1 (PKD1L1 antisense RNA 1)
- PLAC4 (placenta associated 4)
- PLEKHF1 (pleckstrin homology and FYVE domain containing 1)
- PLXNC1 (plexin C1)
- POU2F2 (POU class 2 homeobox 2)
- PRM2 (protamine 2)
- PTHLH (parathyroid hormone like hormone)
- RBFOX1 (RNA binding fox-1 homolog 1)
- RBM12B (RNA binding motif protein 12B)
- RGS12 (regulator of G protein signaling 12)
- RHBG (Rh family B glycoprotein)
- RUSC2 (RUN and SH3 domain containing 2)
- SARM1 (sterile alpha and TIR motif containing 1)
- SATB2 (SATB homeobox 2)
- SKI (SKI proto-oncogene)
- SLC2A3 (solute carrier family 2 member 3)
- SLC30A3 (solute carrier family 30 member 3)
- SLC7A8 (solute carrier family 7 member 8)
- SPART (spartin)
- SPTLC3 (serine palmitoyltransferase long chain base subunit 3)
- TFAP2B (transcription factor AP-2 beta)
- THOC5 (THO complex subunit 5)
- TMPRSS4 (transmembrane serine protease 4)
- TNFRSF25 (TNF receptor superfamily member 25)
- USP46 (ubiquitin specific peptidase 46)
- ZNF415 (zinc finger protein 415)
- ZNF44 (zinc finger protein 44)
- ZNF440 (zinc finger protein 440)

Decreased expression (99):
A4GALT ABHD14A ACADSB ADAM15 ADM AKAP12 ARRB1 ATAD5 ATP8B2 C19orf73 C1orf159 CABYR CACNA1H CAMK1 CARF CD82 CD8A CENPO CLEC7A CRYBB2P1 CYP1A1 CYP26A1 DEF6 DNM3 DNMT3A
DPY19L1P1 DYSF EHBP1L1 EHMT1 ENTPD7 EXD3 FAM110B FAM120C FAM131A FFAR2 FNTB FRS2 GBP2 GCNT2 GLCE GNA13 GNA14 GTF2I GTF3C5 H2AC16 HLA-DRB1 HOXC11 HOXC13 HSD17B11 HSD17B14
IFI6 IGFBP6 IL22 KCTD7 KITLG LIG4 LIN7A LINC00115 LINC03124 LMO2 LOC390998 LY6G6C MAP3K8 MEIS1 MFGE8 MICAL1 MRPS18C MTCP1 NCALD NHEJ1 NKX3-2 ONECUT1 PGR PIMREG PLA2G4C
PLD2 PRF1 R3HCC1L RAB3A RAI2 RHPN1-AS1 SLC34A2 SPC25 SRD5A3 ST3GAL5 STAG3L4 TCTA TFF2 TMEM62 TUBA3C VIPR1 WDR76 YIF1B ZBTB22 ZBTB33 ZBTB44 ZDHHC14 ZNF16 ZNF350
